# Cell-essential genes in HT-1376

Organism: Homo sapiens
Source: BioGRID ORCS
Library: Avana (CRISPRn, knockout, Cas9)
Format: Pool, negative selection
Genes scored: 17670
Analysis: CERES
Hit criterion: Score.2 (FDR) < 0.05
Study: Meyers RM (2017), PMID 29083409

To identify gene hits at an FDR < 0.05, ORCS estimated FDRs for the CERES Avana dataset using customized gold-standard positive and negative sets of genes. The custom positive set included genes essential in at least 90% of cell lines in both the CERES Avana dataset (PMID:29083409) and the 10 lines included in Bertomeu et al. (PMID:29038160). The custom negative set included genes essential in zero cell lines from one of the two datasets and in <=10% of the other dataset.

Hits (1529):
RAN, BUB3, POLR2L, TXNL4A, RPL12, SYS1, RPL37, RPS13, PSMB6, CHAF1B, POLR2I, RPL23, KIF11, RPS11, VPS25, MED30, WEE1, BCL2L1, SARS1, DONSON, PCNA, EEF2, RNPC3, PSMA3, DNAJC9,
RPS20, HSPE1, TBC1D3C, CDC5L, NCAPG, H3C15, SF3B1, CCT4, KPNB1, PSMA6, FARSB, GPN3, SNRPE, RPL4, SMU1, RPS19, SNRPD1, RRM2, SNRPF, DAD1, SNRPB, RNGTT, SRSF2, DYNLRB1, CDC123,
LSM2, LUC7L3, FAU, MYC, PSMB3, SPC24, PAFAH1B1, SF3A1, SFPQ, PSMD7, HAUS1, RPS16, ETF1, SNRPA1, RPS28, TBCB, ZNHIT2, WDR43, SNRPD2, ST20-MTHFS, DBR1, GINS2, PFDN1, SNRNP200, ATP6V0C,
THAP1, RPL9, NUS1, POLR2J, TUBB, RPL11, RACK1, LRR1, CDC45, NCBP2, SRSF7, DNAJC17, SS18L2, CCT3, HNRNPK, POLR2D, RPS9, ATP6V1F, SF3B5, U2AF2, CRKL, PLK1, SRP14, SAP30BP, SRSF3,
INTS3, DPAGT1, EIF5, COPB1, EIF2S1, CFAP298, PCBP1, PSMD14, CDC23, RPL10A, CHMP6, DDB1, PFDN2, RPS15A, PCBP2, NIP7, CLTC, AARS1, RPAIN, PTPN23, HSPA5, YRDC, SUPT5H, RRM1, COPS6,
RPS6, RSL24D1, CTCF, PRPF38B, POLR1F, GEMIN5, CENPW, CDC27, RPA2, OSGEP, ELOB, ESPL1, POLR2C, DDX41, EIF3G, HNRNPC, PABPN1, CDCA8, NEDD1, ZPR1, RUVBL2, POLR1C, CDC20, CDK7, RPL27,
PRPF8, SBDS, PRPF19, POLD3, SNAPC1, ANKLE2, CDK1, NUDT21, RPL13, PRPF31, PDCD2, RUVBL1, MASTL, MED11, BUD31, TBCC, RPS29, POLR3A, URI1, PHF5A, SF1, PSMC5, WDR82, RBM25, PSMB4,
CHMP2A, POLE2, TRMT112, YKT6, TOP2A, CNOT3, UTP4, SF3B3, SUPT6H, VHL, PSMD6, LTO1, PSMB5, CHEK1, RPL24, TRRAP, PPP1R2, RFC3, PPP2R1A, ATP6V1B2, PPWD1, EIF3B, SF3B4, CDC16, DYNC1H1,
RPL8, GRB2, TBC1D3H, YARS2, BRF2, YARS1, RPP21, WDR74, RPLP2, COPG1, GINS1, HSPA9, RGPD6, PSMD3, WBP11, RPLP0, CPSF4, PDRG1, CLNS1A, TRAPPC8, DHDDS, PRELID1, RPL7, GTF3A, ANAPC4,
ACTR2, RPS24, DDX47, FBL, NUP43, POLR3K, POLR2A, ANAPC11, RPS17, RBM39, PPP2CA, PSMA1, BIRC5, RPS27A, DDX49, DHX8, HAUS5, RPN1, COG3, UBL5, YJU2, NFS1, VCP, RPL18, PDCD11,
DUT, SMC4, TINF2, PUF60, TCP1, RBM22, LSM7, POP5, RPS3A, SEC61A1, ST20, PFDN6, RPL35, EIF4A1, PSMA5, MAK16, RPL31, POLR3H, EIF4A3, ORC6, RPA1, EP400, MMS22L, TIMELESS, PMPCA,
XAB2, SNAPC2, KARS1, SON, SPCS3, CIAO3, SMN2, COPA, SF3B2, TRAPPC1, SSRP1, RPS8, NXF1, WDR75, TUT1, SNRPC, ATP6V1A, ZMAT5, TAF6, RPS15, CRCP, WDR77, DHX37, POLR3B, BUB1B,
PMPCB, RPL36, MAT2A, YPEL5, POLE, SLC7A6OS, ELP5, ANAPC2, NSF, SPC25, XPO1, TRAPPC4, THOC3, RPL38, GTF2B, THOC1, ZMAT2, CCT2, SF3A3, SLC39A7, XRCC6, QARS1, RPAP1, TMED7, MCM7,
POLR2B, RBM8A, SF3A2, NUP93, EFTUD2, ARMC7, CKAP5, SDE2, ERH, NELFB, POLR2E, KTI12, EEF1G, PCF11, EIF3CL, WDR7, NMT1, NUP88, ALG2, PPP1R15B, PMF1, RABGGTA, DHX33, MED8, PHB2,
CHERP, TPX2, MDN1, DPH3, HEATR1, RBBP5, RPL14, H2BC11, TOMM40, RPL15, ELL, SNRNP25, PSMA4, PSMD4, PSMD11, PSMA7, EIF3A, CACTIN, RFC2, TUBG1, NUP133, CDC7, CCNA2, TAF5, SUPV3L1,
MTBP, CDC6, WNK1, HNRNPM, RPL32, RPL23A, TERF2, INTS11, RPS3, DDX56, EIF3E, EEF1A1, PSMC2, RPL17, USP36, BMS1, PRMT5, RPL27A, GTF2A2, ATP2A2, CIAO1, PSMC6, SMC2, RABGGTB, RMP64,
INTS4, CWC22, SNRNP27, ATP1A1, CDT1, NOP16, ZBTB11, DHX15, TNPO3, EIF2B2, NARS1, PHB1, USP5, RCC1, MTREX, HAMP, SAE1, RPP30, SOD1, PYROXD1, FMC1-LUC7L2, SCFD1, CEP192, NAPA, SNW1,
SRSF1, MTOR, NIFK, CAPZB, IK, SAP18, ARL2, RPS18, PAXBP1, SSU72, PRIM1, ATP6V0B, TTC27, NEDD8, TRNT1, STX5, FAM86B1, RFT1, ACTL6A, RAD21, LONP1, NDC80, COPB2, GSPT1, RACGAP1,
POLR2H, PSMD1, POLR1A, NOP56, TICRR, RPL3, NOL10, RPS25, TSR1, SRP54, SNU13, CENPK, ALG1, RPL7A, MIS18A, SMG1, URB1, UPF1, UTP15, SEC13, ZNF830, CHD4, RPL37A, GPS1, TARS1,
RBM42, NUP62, SRP19, IMP3, TAF8, TARDBP, PI4KA, UBTF, PPP1R8, TOMM22, ELP1, MST1, WDR5, CNOT1, NAPG, MED6, DDX42, DDX55, ZNF207, DTL, INTS9, HINFP, PAM16, U2AF1, CPSF1,
RPLP1, NUP205, CPSF2, CENATAC, RPL26, AURKB, DNM2, SART1, PRPF40A, H3C13, POTEG, MSTO1, ACIN1, PRMT1, HYOU1, TANGO6, CHAF1A, MARS1, MFAP1, H2BC13, DYNC1I2, CARS1, RPS2, RPS12, RBAK-RBAKDN,
NACA, SNRNP70, PELP1, FCF1, PSMC3, PAF1, PFDN5, ZNF559, NUTF2, UBAP1, RPS27, SEM1, VPS37A, ABCG1, DDX54, PRC1, LETM1, NPIPA1, NOP2, NPLOC4, NOTCH2NLA, RPS5, THOC7, RBM14, NUP85,
LSM8, SNRPG, PSMA2, HSPD1, INTS7, NOP58, TLN1, CUL1, FOXD4, BRF1, HSPE1-MOB4, BOP1, INTS6, POLR1H, SYMPK, EMC7, HAUS8, IARS2, PRPF3, EXOSC6, GUK1, GPN1, GINS3, KIF23, NOL6,
ELP3, CLP1, TSEN54, SEH1L, RRN3, KDM2A, EXOSC8, NAA15, VMA22, TBCA, EIF1AD, ELP6, POLD2, PLA2G10, CIAO2B, VPS41, H2AC20, NOC4L, AIRIM, POLR2G, ABCE1, PSMB2, SYF2, HDAC3, HAUS6,
SRBD1, TPR, CDC37, USP8, COPS5, TBCE, RPL5, ECT2, POLA2, NUDT4, MRPL21, RAE1, BRD4, RPL6, INTS5, NLE1, OR4F4, IRS2, CRNKL1, ILF3, SPTSSA, ARGLU1, TAF1C, ACTB, BYSL,
HARS1, SNRPD3, CCNL1, NUF2, ESF1, TUBB8, PSMD12, EIF2B3, SUMO2, IARS1, SPOUT1, PPIL4, NOP10, PTPA, EMC3, BCAR1, INCENP, VIRMA, GPN2, TXN, RTCB, ATP6V1E1, ROMO1, PRPF6, IMP4,
TSG101, PSMG4, TRAPPC3, TTI2, PDAP1, SLU7, RPA3, CCNH, MCM5, PPP1R12A, AURKA, CCT6A, RRP12, EPRS1, H2AZ1, MCM2, TUBGCP2, USPL1, NHLRC2, YY1, KANSL3, RRP15, WARS1, GRPEL1, SRFBP1,
SNAPC5, VPS51, CDAN1, TUBA1C, KAT5, FIP1L1, BUD23, WDR18, PWP2, NVL, AGAP6, AFG3L2, UTP20, ZNF816-ZNF321P, NCBP1, PRPF38A, EIF3I, NDUFB4, SNIP1, H2BC6, HNRNPH1, CENPA, EIF3D, JMJD6, RPL19,
KRABD5, DDX24, COPS3, UBR4, CENPN, MRPL4, SRSF11, UTP3, RBBP6, PSMG3, HIRA, RIOK2, CHORDC1, CPSF6, SNAPC3, NRF1, NRDE2, COPE, NOL9, CDK2, METTL16, RPL18A, RIOK1, TBCD, VARS1,
EIF3H, NOL7, PSMD13, PPA1, ZBTB35, VPS28, CENPH, CSE1L, GINS4, WDR24, KANSL2, UBE2M, EIF3M, DHX9, ALDOA, MRPL57, MCM6, MYBBP1A, NUDC, EIF6, DCTN5, GTF3C6, TP53RK, USP10, GARS1,
DCTN6, SMARCB1, ILF2, PPIL2, GOLGA8K, POLR2K, EIF1, RUMY2, RPS23, HSD17B12, RPP14, PPP1R10, RPP40, RRP7A, RBM48, EFL1, BRIX1, DCTN3, ATP5F1B, TONSL, PRELID3B, NSMCE3, TIMM10, MCL1, MRPS14,
OTOP1, THOC5, AHCTF1, GGTLC2, KRI1, POLR2F, TRIT1, GBF1, COPZ1, TRAPPC11, CHMP5, RNMT, POLR3E, KCMF1, RAC1, EBNA1BP2, CSTF1, CDK9, CTU2, INS, DSN1, RPSA, PAK1IP1, LMO4, SEC61G,
PFN1, DHPS, COPS8, DARS1, DMAP1, ESS2, ARGFX, SIN3A, DR1, CTNNBL1, CEP131, DDX18, PLRG1, INTS1, TMEM258, ACTR6, POLR1B, EIF2B4, DHX16, ZNG1B, SMG6, BANF1, MT2A, WDR26, ANKRD20A2P,
PPP1R11, GTF2A1, CCT8, DNAJC8, SNUPN, C19orf53, PSMD8, EIF3F, ZNRD2, TGS1, MCM3AP, MED9, HAUS3, H2AC12, HNRNPCL1, TUBGCP6, SEC61B, NAA50, DDX23, DDX10, EMC4, NOC3L, TOP3A, PTK2, ATP6V1G1,
HYPK, RPAP2, ZNF687, YEATS2, NCAPD2, CCND1, TTC1, UBA2, CDK11A, UBE2I, H2AC13, GATA3, LSM4, WDR12, TUBGCP5, NOLC1, ARIH1, RSL1D1, EIF2B5, PELO, BOLA2, TUBA1B, AKIRIN2, DENR, NOP9,
H2AC18, VPS13D, FAM25G, XRN2, STX18, KIF18A, UQCRFS1, THG1L, XPO5, TEAD3, MED17, ALG11, GRWD1, ZNF407, LYRM4, OSTC, DDX59, SRRT, RBM17, SFSWAP, RINT1, AK6, TAF10, MRPL33, TRIAP1,
KRTAP4-2, SNRNP35, RBMXL1, RNPS1, ACTR8, SMNDC1, NFYC, CCNK, VPS18, POLR3F, E2F6, DEXI, LAMTOR1, SART3, HAUS4, LENG8, NOPCHAP1, SMG5, NSMCE1, CHCHD1, CTDP1, SRCAP, NDUFA6, VPS35, COX17,
TOPBP1, WDHD1, MCM4, COX7C, SBNO1, FERMT2, ERCC2, LINC03124, MED26, SIVA1, NCKAP1, COX5B, EGFR, ARCN1, TXNRD1, LRRC37B, BORA, ING3, NBPF15, BANP, USP7, MRPL10, PPP4C, GGPS1, GTF2E1,
SETD1A, EWSR1, MRPS5, MTRNR2L8, ELOA3BP, CCDC174, FBXO5, CCDC86, PPAN, TICAM2, ALG14, GTF3C1, HNRNPU, ZNF254, SNRNP40, NSA2, ARID1B, SRP72, TACC3, MYB, PLK4, SGF29, ORC1, YAP1, WDR1,
PSMB1, THAP11, IFITM3, SACM1L, STON1-GTF2A1L, MED28, DCLRE1B, PPP1R7, ZNF382, CCDC59, ECD, TSPYL5, COG4, NBPF11, PRRC2A, GOSR2, MRPS11, ZNF492, UBC, AFG2B, MED22, AQR, XTBD1, PRPF4, BUD13,
FARSA, CNIH4, UPF2, DDX19A, RRS1, COG2, NHP2, MZT1, COPS2, RPN2, CIAPIN1, TRAPPC5, LRPPRC, TADA2A, NMD3, SUPT16H, RNF4, DDX27, RAD51, UQCRC1, PDCD6, GAR1, EEF2KMT, HMGCS1, DNAJA3,
KAT8, NCAPD3, LSM3, YEATS4, NPIPB6, MRPS34, RAB6A, CDC42, MRPL16, HMGN2, PSMD2, PPP6C, DDX11, MRPL12, BCAS2, SRSF10, POLR3D, HLA-C, ISCU, CEP43, E2F3, SNAP23, POLD1, NELFA, NRBP1,
POLR3C, SAMD4B, TRMT5, SERBP1, RFC5, PDCD5, CSNK2B, SDHD, FNTB, TFRC, RPL7L1, ATP5F1D, COPS4, GRK2, IER3, TIPIN, MTPAP, UFD1, SRPRA, GTPBP4, ZC3H18, EXOSC4, CHMP4B, RPS7, PCID2,
TBP, TELO2, CUL2, MMS19, ARL4D, WDR3, NUP54, MPHOSPH10, PNPT1, RRAGA, NDUFB6, DTYMK, C6orf15, TOMM20, ALG12, ISY1, PFDN4, ESPN, TMA16, RSAD1, SLBP, ATP5F1E, NOB1, NR2C2AP, METTL3,
EIF4G1, TPM4, ZNF14, SDHAF1, DDOST, ABCF1, EEF1B2, MEN1, AFG2A, GTF2F2, DDX21, HNRNPL, ARFRP1, PDS5A, ISCA2, GSTT2B, SMC3, PPIA, DDX51, SETDB1, DICER1, NFKBIE, MRPL27, LAMTOR2, EPC2,
TCOF1, RPS21, VARS2, RANGAP1, TMED2, INTS8, UQCRB, MEPCE, UBQLN4, GTF2H4, SGPP1, TSC22D2, LAMTOR4, MRGBP, CHCHD4, UBA5, YAE1, WDR46, GOLGA6L1, NASP, VPS36, MRPS23, LRRC37A3, KRR1, ATP6V1H,
PNN, PRPF18, EXOSC3, PSMB7, ZZZ3, CEBPZ, LCE1C, ARHGEF7, AQP7, IPO5, 729574, PSMC4, RPAP3, POU5F1B, CCDC30, C19orf38, PTCD1, PKMYT1, ADSL, RAD51D, CIAO2A, CTR9, OSBP, RBM28, TPP2,
TBL3, TRA2B, CDC73, NDUFAB1, FPGT-TNNI3K, STRIP1, SETD5, JUN, H2AC4, MARS2, MCMBP, U2SURP, OR11H1, ID4, SENP6, SURF6, RCC1L, PAK2, CHTF8, DDX20, NUBP2, LSG1, TNPO1, PHAX, CYC1,
MRTO4, TSEN34, PPARG, MRPL53, SMARCE1, RPF1, ZNF253, PSMC1, TAMM41, NUP214, MRPL18, OST4, EIF5A, SEPHS2, RPS19BP1, NUBP1, CENPT, MAD2L2, CHCHD2, H2AC17, SRRM1, LYRM2, DCTN2, TSFM, UTP18,
ANAPC1, COG8, ATP6V1D, ZC3H8, SCAP, ELAC2, MAGOH, EIF3L, MRPL38, CTBP2, IPO7, CMTR1, DNAAF10, CFDP1, EPOP, NPIPA5, NCAPG2, NDUFAF3, WDR55, FAM133B, TPT1, TMEM240, STIL, YTHDC1, TP63,
DPF2, IFITM2, DDX39B, SNRPB2, ZNF442, TRAIP, SASS6, H2BC4, NAA25, WDR25, HECTD1, EIF2B1, SAP130, RTF1, RMND5A, UBA52, ZFC3H1, CCT5, TSEN2, PC, PCNX3, H2AC8, MAD2L1, JAZF1, PPP1CB,
CPSF3, ABHD11, ZFP36L1, PABPC1, SIGLEC14, PTPMT1, C17orf75, EMC1, SHQ1, RPL28, ZFP57, LSM6, RTRAF, PGAM1, NDE1, ATP5ME, DPM2, GOLGA6L6, MRPS21, H2BC10, FOXD3, MED18, NUP98, CSTF3, NDUFS5,
TFB2M, ARF4, COX6C, CCNB1, ZFP69B, OR2A25, MIS18BP1, MYBL2, MRPS12, CDKAL1, ELOVL1, MRPS24, H2BC18, RABIF, GPATCH1, RNF14, NFAT5, ALG1L1P, OR5K2, SGO1, NUP107, NOM1, UBE2H, STAMBP, NOP14,
WDR48, RBBP4, LPA, ATP5MF, TAF7, NBAS, RAB7A, NAT10, SOX4, ENKD1, HSP90B1, CASC3, CDCA5, FDX1, OR7D4, RPS14, EXOC4, STAT5A, RPL26L1, CLDN19, EML2-AS1, GTF3C4, H3C10, MIS12, NOC2L,
ATF4, ATP5F1C, MICB, SETD2, H1-2, NDC1, URM1, UPF3A, FAM86C1P, TTI1, AURKAIP1, RANBP2, GGT1, MRPS31, BAP1, SRSF6, ZNF747, ATF1, H4C12, CDH1, MKNK1, SRP68, INTS2, NUP155, PAQR3,
PHF12, OXA1L, TPI1, SOX10, EFR3A, ZWINT, ICE2, TARS2, PET117, ZNG1C, NUCLEOLIN, RBBP8, PDCD6IP, MBOAT1, CNOT9, POLR1E, DNM1, BCLAF1, MRPL49, ZNF629, UBE2N, CPNE6, NSL1, EIF4E, ZNF763,
H2BC15, DHFR, MARCHF5, STIMATE-MUSTN1, EXOSC7, CCAR1, LIN9, ZNF317, NPAT, C1QBP, JUNB, HARS2, DLG1, OR7A10, PSPC1, CWF19L2, YBX1, DOLK, GLRX3, KIN, SP2, FEN1, UBA3, CINP, ASF1B,
GTF3C2, RREB1, RITA1, CLASRP, SRF, TCF19, PTPN11, MOCS3, TMX2, TIMM13, SPRTN, AAMP, CFD, RAB10, USF2, UQCRH, CDC42SE1, HMGA1, MRPS18B, AARS2, HES1, UQCRC2, PSTK, GLE1, DDX46,
SLAIN2, ZNG1E, SOD2, EXOSC5, NDUFA8, NPB, RPL17-C18orf32, RCL1, GCN1, OR4F21, KRTAP5-7, PNKP, GTF3C5, GET1, DIS3, MARCKS, PDCD7, MOG, SLC39A10, TIMM44, MRPS6, DBF4, PPIH, ERAL1, MRPL43,
APC, CA7, WDR83OS, COA7, TRIM49C, LIMS1, MVK, CDH5, DDX6, MRPS9, MOK, AGPAT2, LSM11, BCS1L, SLC9D1, ARHGAP23, SRPRB, RBM19, NDUFB8, P3H1, OIP5, PWP1, SNAP29, CENPE, EXOSC10,
ACTR10, METTL14, QRICH1, SDHAF2, DIPK1A, COQ9, SLC25A28, ZNF414, PTCD3, FAM229A, TRIM9, TFIP11, ACTR1A, TIE1, COQ4, BRK1, ARL13B, MANF, ZMYND8, MRPL22, SLC25A3, EXOSC2, ZNF506, CIBAR2, STT3B,
COG6, SRP9, SPATA31A6, GET3

Cells: HT-1376 (Urinary Bladder Cancer Cell Line)
Setup: Timecourse, 21 Days
Phenotype: cell proliferation
